Organism: Homo sapiens
Source: Enrichr library LINCS L1000 Chem Pert
Set type: genes differentially expressed after treatment with a drug or compound
Resource: https://clue.io/

Up-regulated or higher (119):
ZNF10 GAPDH MOK XBP1 WIPF2 MRM1 ANKRD12 NEDD4L ERAP1 CCNC BRAP EHMT1 WSB2 MTF2 PROS1 BACE1 MELK RAB3GAP2 ALG8 GNAI3 PPP1R7 NRSN2 COQ8A ASAH1 VAT1
ASMT DDX52 ARHGAP33 WNT7A KCNF1 CD40 RENBP CASP10 MEIS3P1 ATP9A GORASP2 GRK4 HSPH1 PAN2 CLEC16A NPC1 SYK APOOL NFX1 CLCNKB NR2F6 CREB3L1 ATP6V0E1 DRD1 CACNB2
PMPCA C6orf62 ERG28 APEH ST3GAL6 CGREF1 ATG3 AREG DMTN CREBZF CASKIN2 CALM1 ANXA2P1 CD81 OTUB1 MTMR7 CIB2 CCDC25 EP300 ABCA4 ADAM20 KRT32 CRB1 BABAM2 NOX4
MAOB ARPC4 ISL1 ATAD2 CAB39 HDGFL3 CLN3 NVL MRPL24 GOSR1 GLO1 NBR1 NRTN NPAS1 ASMTL NCR3 PSD4 NFIB DHRS12 CREBBP ANP32E COPS7A CALU CCL5 MAP2K2
PSTPIP2 CEP135 BRD3OS AKAP13 ATXN7L1 ELL TSKU CD44 CACNB1 CANT1 RARB GABBR2 BBS10 TENT4A EVL DNAJA2 IFNA2 CENPN MCOLN1

Down-regulated or lower (65):
- ABI2 (abl interactor 2)
- ACAP1 (ArfGAP with coiled-coil, ankyrin repeat and PH domains 1)
- ACKR4 (atypical chemokine receptor 4)
- ADAM23 (ADAM metallopeptidase domain 23)
- ALDH9A1 (aldehyde dehydrogenase 9 family member A1)
- ALDOA (aldolase, fructose-bisphosphate A)
- ANKRA2 (ankyrin repeat family A member 2)
- APRT (adenine phosphoribosyltransferase)
- ARHGAP26 (Rho GTPase activating protein 26)
- ATP5F1D (ATP synthase F1 subunit delta)
- ATXN1 (ataxin 1)
- BCAR3 (BCAR3 adaptor protein, NSP family member)
- BDH2 (3-hydroxybutyrate dehydrogenase 2)
- BECN1 (beclin 1)
- BNIP3L (BCL2 interacting protein 3 like)
- CADM4 (cell adhesion molecule 4)
- CD27 (CD27 molecule)
- CD84 (CD84 molecule)
- CILP (cartilage intermediate layer protein)
- CLEC1B (C-type lectin domain family 1 member B)
- COX7A2 (cytochrome c oxidase subunit 7A2)
- COX7B (cytochrome c oxidase subunit 7B)
- CYBB (cytochrome b-245 beta chain)
- DKFZP434A062 (uncharacterized LOC26102)
- DLGAP4 (DLG associated protein 4)
- DPY19L2P2 (DPY19L2 pseudogene 2)
- DTNB (dystrobrevin beta)
- DYRK4 (dual specificity tyrosine phosphorylation regulated kinase 4)
- ECPAS (Ecm29 proteasome adaptor and scaffold)
- EFCAB11 (EF-hand calcium binding domain 11)
- EIF1AX (eukaryotic translation initiation factor 1A X-linked)
- EPAS1 (endothelial PAS domain protein 1)
- ERBB2 (erb-b2 receptor tyrosine kinase 2)
- ETHE1 (ETHE1 persulfide dioxygenase)
- FRMPD4 (FERM and PDZ domain containing 4)
- GABRR2 (gamma-aminobutyric acid type A receptor subunit rho2)
- GPX1 (glutathione peroxidase 1)
- ID4 (inhibitor of DNA binding 4)
- IGHM (immunoglobulin heavy constant mu)
- ITIH4 (inter-alpha-trypsin inhibitor heavy chain 4)
- JPT2 (Jupiter microtubule associated homolog 2)
- KCND3 (potassium voltage-gated channel subfamily D member 3)
- KIAA0319L (KIAA0319 like)
- KIF18B (kinesin family member 18B)
- LINC00652 (long independently transcribed non-coding RNA 652)
- MEAK7 (MTOR associated protein MEAK7)
- NPHS1 (NPHS1 adhesion molecule, nephrin)
- PIK3R3 (phosphoinositide-3-kinase regulatory subunit 3)
- PLEKHH3 (pleckstrin homology, MyTH4 and FERM domain containing H3)
- PPP2R5D (protein phosphatase 2 regulatory subunit B'delta)
- PPWD1 (peptidylprolyl isomerase domain and WD repeat containing 1)
- PRKAR1A (protein kinase cAMP-dependent type I regulatory subunit alpha)
- RAMP2 (receptor activity modifying protein 2)
- SKIC2 (SKI2 subunit of superkiller complex)
- SMYD3 (SET and MYND domain containing 3)
- STAMBP (STAM binding protein)
- SYNRG (synergin gamma)
- TAF7L (TATA-box binding protein associated factor 7 like)
- TALDO1 (transaldolase 1)
- TANC2 (tetratricopeptide repeat, ankyrin repeat and coiled-coil containing 2)
- TF (transferrin)
- VAMP1 (vesicle associated membrane protein 1)
- VCL (vinculin)
- ZCCHC24 (zinc finger CCHC-type containing 24)
- ZNF821 (zinc finger protein 821)

Gene set: CPC015 NPC 24H-gw 7647-10.0
